Gene set: Thiamphenicol-1500 mg/kg in Water-Rat-Kidney-1d
Species: Rattus norvegicus
Database: Enrichr library DrugMatrix
Set type: genes differentially expressed in rat or human cells and tissues after a compound
Resource: https://ntp.niehs.nih.gov/drugmatrix/

Up-regulated or higher (371):
Abcc4, Acaa1b, Acadl, Acads, Acp5, Acy1, Acyp1, Adam15, Add3, Adh1c, Adora3, Agpat1, Akap17a, Akr1a1, Akr7a3, Alad, Aldh16a1, Anapc15, Anapc2, Ap2m1, Apoe, Arid2, Arpin, Aspg, Atg101,
Atp13a1, Atp5mf, Atp5po, Atp6v1c1, Babam2, Bach1, Banf1, Bex3, Bola1, Bsg, C13h1orf115, C5h1orf210, Calml4, Cbx6, Ccdc22, Cd74, Cdhr5, Cfap36, Chkb, Chst10, Cisd3, Clk4, Clns1a, Clpp, Cltrn,
Clybl, Cmtr1, Cnppd1, Cnpy3, Cog2, Comtd1, Cope, Cops4, Cops6, Cops9, Copz1, Coq7, Cotl1, Cox14, Cox19, Crat, Crym, Csad, Ctsh, Ctsl, Cuta, Cxcl12, Cyp2e1, Dalrd3, Dao,
Dcxr, Ddx24, Dhrs1, Diaph1, Dis3l, Dnajc15, Dpp4, Dpp7, Dus1l, Dusp11, Echdc2, Eef1b2, Eef2, Ehd1, Eif2s1, Eif3g, Eif3h, Ephx2, Eps8, Erp29, Espn, Exosc4, Ezr, Fahd2a, Fam20c,
Fam98a, Fbxw5, Fcgrt, Fgf9, Fkbp5, Flna, Fmo1, Fn3k, Folr1, Fuca1, Fuom, Furin, Fxyd2, Gadd45gip1, Galnt2, Gchfr, Ggh, Glb1, Glod5, Gng13, Gnmt, Gpx3, Grhpr, Gsta2, Gstp1,
Gstt1, Gstt3, Haao, Hbs1l, Hccs, Hexa, Hmga2, Hspa8, Hspbp1, Htra1, Ibsp, Inmt, Ip6k1, Isyna1, Itpa, Jagn1, Jtb, Kcna2, Kctd6, Kdelr1, Khk, Klc2, Klc4, Klf9, Kmt2b,
Kptn, Krt7, Lamp1, Lamtor1, Lamtor4, Ldha, Ldhal1, Ldhb, Ldhd, Lman2l, LOC682217, Lzts2, Macrod1, Manbal, Map2k5, Mbd3, Mcrip2, Med1, Med25, Mgst1, Micos10, Mif, Mmp9, Mpp1, Mpst,
Mrpl16, Mrpl27, Mrpl28, Mrpl45, Mrps16, Mrps23, Mrps24, Mrps33, Mrps35, Msrb1, Mtarc2, Nap1l4, Nat8f3, Naxd, Naxe, Ndufa3, Ndufaf8, Ndufb10, Ndufb7, Ndufb8, Ndufs7, Nedd8, Nipsnap1, Nlgn2, Nme2,
Nme3, Nomo1, Nop53, Npc2, Ntmt1, Nudt16l1, Odc1, Osgin1, Palm2akap2, Park7, Paxx, Pbld1, Pccb, Pcolce, Pdrg1, Pdzd11, Pecr, Pet100, Pfdn1, Pgam1, Pgcka1, Pgm2, Pgp, Phpt1, Pitpnb,
Pkig, Pkp2, Plcg1, Pmpca, Pmvk, Pc, Pop5, Popdc2, Ppp1r1a, Prdx2, Prodh2, Prph, Prss8, Prxl2b, Psmb3, Psmb7, Psmc1, Psmc2, Psmc4, Psmd13, Psmd2, Psmd3, Psmd4, Psme1, Psme4,
Ptcd3, Ptgds, PTHR1, Ptprj, Pts, Pttg1ip, Puf60, Rab11fip5, Rab17, Rabl6, Rack1, Rbm8a, Rbp1, Ren, Rfc1, RGD1561181, RGD1564906, Rhcg, Rin2, Rnaset2, Rnpep, Rpl10a, Rpl12, Rpl21, Rpl29,
Rpl32, Rpl6, Rps10, Rps11, Rps15, Rps17, Rps19, Rps3a, Rps6, Rtcb, Sae1, Samm50, Sar1b, Sars1, Sat2, Scnm1, Sdhb, Sec31a, Selenbp1, Serping1, Sert1, Sertad1, Sgta, Slc17a5, Slc19a1,
Slc22a1, Slc22a12, Slc22a18, Slc22a2, Slc25a33, Slc25a45, Slc4a4, Slc6a18, Slc6a8, Slc7a7, Slc9a3, Smad5, Sod1, Sod2, Sparc, Spp2, Sptbn1, Srrm2, St3gal6, Stard10, Stmn1, Stx5, Sumo3, Swi5, Taldo1,
Tarbp2, Tcea3, Tff3, Tgm2, Thap3, Timm13, Tle5, Tln1, Tmem134, Tmem176a, Tmem222, Tmem223, Tmem256, Tmem38a, Tmem50a, Tmem51, Tnpo3, Tob2, Tollip, Tpcn1, Tpt1, Trak1, Trappc1, Trappc6a, Tst,
Txndc15, Tyrobp, Uap1l1, Ubqln4, Unc45a, Upb1, Uqcc2, Uqcrh, Urod, Use1, Usp2, Usp3, Vim, Wdfy1, Wfdc2, Xpo7, Xylb, Zdhhc16, Zfand6, Zfp219, Zfp469

Down-regulated or lower (229):
Perp Btbd2 Hspa5 Gnpnat1 Acadm Aadat Sft2d1 Sdhd Rbm39 Dusp7 Trappc13 Timm23 Lsm14a Atp5mc3 Myh9 Rfk Snrpb Cisd1 Anxa5 Eif4a1 Wbp2 Slc3a1 Kiaa1191 Dstn Marchf6
Sypl1 Chmp5 UGT1A6 Adss2 Bkgd Tmlhe Pck1 Vegfa Ccni Galnt11 Fbln5 Cpeb4 Abhd14b Arl6 Selenof Dlat Spp1 Sdcbp Tm9sf2 Atp5pb Mrfap1 Ubl3 Arl8b Cltc Zfp36l1
Fbxw11 Srsf11 Atp5mc2 Dnaja2 Slc29a3 Pyroxd2 Slc38a2 Agxt2 Auh Mecom Nfe2l2 Plpbp Ankrd13c Ppfibp1 G0s2 Hsbp1 Cxxc5 Cycs Arf4 Pnp Serp1 Gclc Tsen34 Gspt1 Umod
Tmem183a Atp6ap2 Slc27a2 Ube2b Gdi2 Cert1 Hnmt Rab5if Cul3 Igfbp5 Cyb5b Rpl10 Ywhah Ca2 Ivns1abp Ndufv2 Cstb Gadd45a Nnt Nedd4 Pole4 Cmpk1 Dhtkd1 Rnf19a Phb2
Tpm4 Itm2c Sephs2 Btbd1 Hao2 Anp32e Nid2 Hadh Selenop Tceal8 Fth1 Cdc50a Rps20 Manba Cth Ermp1 Srsf5 Hipk1 Kgd4 Glul Calm2 Cs Hadhb Hibadh Gatm
Atp1b1 Echs1 Sub1 Cdh1 Cyb5a Atp5f1c Ppp2ca Adi1 LOC685548 Psma1 Slc30a9 Fndc3a Lyz2 Sec11a Pabir1 Col4a5 Pnrc2 Mpc1 Tspan3 Lactb2 Txnip Tmed2 Ndfip1 Snx3 Fmo3
Npm1 Ppp2r1b Tram1 Pgrmc1 Atp5mc1 Txn1 Hprt1 Hmgb1 Lrp1 Mrpl53 Gclm Ndufb11 Suclg1 Nit2 Mccc1 Dio1 Bri3 Scoc Mtch2 Uba2 Sccpdh Lamtor2 Pcbp1 Ppp1cb Cept1
Atp1b3 Mal2 Wls Golga7 Chd1l Rida Calb1 Snw1 Mxd4 Cryab Slco1a1 Cndp1 Rnf5 Retsat Acsl4 Sorbs1 Epcam Fbp1 Canx Aldh6a1 Pgk1 Lypla1 Psmd5 Rab29 HIAT1
Sc5d Atp6v1a Rnasek LOC103690178 Smim14 P4hb Copa Uqcrc2 Sostdc1 Anxa1 Atp5f1a Hnrnpk Ccdc47 Tfrc Rpl23 Egf Ndrg1 Tagln LOC690109 Nudt4 Bcap31 Ythdf3 Enpep Prdx1 Lamp2
Hspe1 Zfp36l2 Spon1 Rnf10
